CPC008 VCAP 24H-ncgc00165188-01-10.0
Homo sapiens, Enrichr library LINCS L1000 Chem Pert

Set type: genes differentially expressed after treatment with a drug or compound
Resource: https://clue.io/

Up-regulated or higher (24):
ALDH3A2, ALDOB, APOC4, ASGR2, ATP6V0E1, BCAT2, BEND5, C6orf62, CA5BP1, CASP10, CDC14B, CDKN2A, COX7A2, COX7B, CYP39A1, FGA, GOLGA1, HLA-DRA, NEDD4L, NPM1, NRG1, NTRK2, OTUB1, WASHC3

Down-regulated or lower (35):
CTF1 BGN DPP6 DEFB1 EPRS1 ACTR5 NALF2 ASGR1 IL16 TRAPPC6A DYRK4 GDPD5 PROS1 OR10J1 ALDH6A1 GPR161 SESN1 ACTL7A MVB12B CYP51A1 TUBB6 ARMC6 HEXB GINS3 LCOR
ARMH3 GNL3L CETN3 KCNJ12 NOP14-AS1 ATP6V0C KCNN4 HNRNPH2 SOX11 ANAPC5
